Benzoic-Acid
Homo sapiens, Enrichr library LINCS L1000 Chem Pert Consensus Sigs

Set type: genes differentially expressed after treatment with a drug or compound
Resource: https://maayanlab.cloud/sigcom-lincs/#/Download

Up-regulated or higher (249):
ACSF2, ADGRG6, ADI1, AHNAK, AHNAK2, AK4, AKR1B10, ALDH3B2, ALDOB, AMD1, AMMECR1, AOX1, AP2M1, APEX1, AQP3, ARG1, ARG2, ARHGAP29, ARHGEF3, ARL5A, ASNSD1, ATAD2, AZGP1, B4GAT1, BEX1,
BRIP1, BST2, C7, CALD1, CALML5, CAMK2N1, CAPN2, CAV1, CAV2, CCK, CCNA2, CDC25A, CDC42EP3, CDCA4, CDH16, CDH2, CEACAM6, CITED2, CLC, CLCA2, CLTB, CNDP2, COBLL1, COTL1, CPS1,
CRABP2, CRYBG1, CST6, CTSC, CTSH, CTSV, CXCL1, CYB561, DEFB1, DEGS1, DHCR24, DIO1, DPYS, DSG1, DTL, ECHDC3, EGLN3, EIF4A3, EIF5, EIF5A, EPN2, FBP1, FBXO11, FBXO21, FCN1,
FJX1, FLG, FLNA, FLRT3, FOXM1, FZD5, GABRE, GGCT, GPX3, GREB1, GSTM2, HMGA2, HMGCS1, HNMT, HOPX, HOXB2, HOXB6, HOXB7, HOXC6, HPD, HPGD, HSD11B1, HSD11B2, HSD17B6, HSPB8,
IDH1, IDI1, IFI16, IFRD2, IGFBP2, IGFBP5, IMPA2, INSIG2, JARID2, JPT1, KIF20A, KLK11, KLK3, KLK7, KLK8, KPNA2, KPNA4, KRT10, KRT18, L1CAM, LGALS2, LGALS3BP, LSM5, MAFB, MAPKAPK3,
MEIS1, MMP11, MPDZ, MRPS12, MYH10, MYL9, MYOF, NCAPH, NEFH, NETO2, NHERF1, NMD3, NOLC1, NOP16, NOTCH2, NPR3, NPY, NR2F1, NR2F2, ORM1, OSTM1, PAICS, PDIA3, PDLIM2, PDZK1IP1,
PGAM1, PHB2, PHKA1, PHLDA2, PKM, PLAC8, PLAT, PLK1, PMEPA1, PNPLA3, POGLUT2, POLE2, POLR3G, PPL, PRSS21, PTGER2, PTGER3, PTK2, RAB3A, RAB5C, RAD23B, RAD51AP1, RAD54B, RBP1, REST,
RGS20, RHCG, RIMBP2, RIPK4, RNASE2, RNF138, RNF167, RRM2, S100A10, S100A2, SCEL, SCML1, SCNN1A, SCP2, SERPINB2, SERPINB7, SERPINB8, SERPINE2, SET, SHCBP1, SIGMAR1, SLC12A1, SLC3A1, SLC47A1, SLC6A15,
SLC7A7, SMPDL3A, SMS, SORD, SPC25, SPDL1, SRD5A1, SRSF1, SST, STOM, STOML2, STX1A, SUCLG2, SVIL, SYBU, TACSTD2, TAGLN2, TARP, TCF21, TCN1, TFDP1, TFRC, TGM2, TKT, TM4SF1,
TMPO, TMPRSS11E, TMX1, TNC, TNFSF10, TOP2A, TRIB2, TRIM14, TSPAN8, TSPO, TTC19, TUBB, TUBB6, TXNDC9, UBE2E3, UPB1, WDR26, WNT5A, WT1, WWTR1, ZCCHC2, ZNF432, ZW10, ZYX

Down-regulated or lower (247):
ACAN, ACOT13, ACTA1, ACTN2, ADA, AGR2, AKR1C3, AMPD1, APOLD1, ARMCX3, ARMCX6, ASNS, ASPN, ATF3, BBOF1, BGN, BHLHE41, BLNK, BPIFA1, CAPN6, CBFA2T3, CCDC92, CD14, CD163, CD248,
CD300A, CD84, CD8A, CDH11, CDH17, CDKN1A, CHI3L1, CHST12, CILP, CLIC4, CLU, CNPY3, COL11A1, COL3A1, COL9A3, COLEC12, COPZ2, CPA3, CRYAB, CSF2RB, CTNND1, CTSK, CX3CR1, CXCL5, CYBA,
CYBB, CYP27A1, CYTIP, DAPK1, DDIT3, DDIT4, DDR2, DLC1, DNM3, DPT, ECI1, EFHC2, EGFL6, ELN, ENPP1, EPHB2, EVI2A, F13A1, FAM107A, FAM114A1, FBXO2, FCGBP, FEZ1, FHL1, FKBP11,
FMO2, FMOD, FOS, FOXN3, FPR1, FTH1, FUCA1, GFAP, GMFG, GNAS, GPR183, GPRC5B, GPX4, GSDMD, HCLS1, HMBOX1, HMGCL, HMOX1, HOOK2, HSPB7, ICAM2, IFI6, IGSF1, INSL4, IRF6,
ITM2A, JCHAIN, KCNJ2, KDELR3, KLHL24, KLHL41, KRT14, KRT20, KRT5, LAT2, LHFPL2, LIMCH1, LPAR1, LRRC15, LSP1, LTBP3, LTF, LYZ, MAP7, MED13L, METRN, MKNK1, MMP1, MMP19, MT1M,
MTHFD2, MXRA8, MYB, MYBPC1, MYBPC2, MYL1, MYL2, MYOZ1, MZB1, NCF4, NEBL, NFAT5, NGRN, NID2, NMRK1, NNMT, NR1D2, NTRK2, NUDC, NXN, OLFML2B, P4HTM, PCDH9, PCOLCE, PDE4DIP,
PDGFRA, PDGFRL, PDP1, PENK, PGGHG, PGM3, PHGDH, PHYH, PKIA, PLA2G4C, PLCG2, PLEK2, PLEKHB1, PLEKHF1, PLXNC1, PMP22, POSTN, PPIB, PRKCQ, PRRX1, PTCH1, PTN, PTPRD, QKI, RAB40B,
RCAN2, RCBTB2, RELB, RELN, RPA3, RPS27L, RPS4Y1, RRAGD, RRBP1, S100A8, SAT1, SCRG1, SDC2, SEL1L3, SELENOP, SERPINA1, SERPINA3, SERPINF1, SFRP4, SH3BGR, SIPA1L1, SLC26A2, SLC35D1, SLC39A8, SLN,
SOX9, SPON2, SQSTM1, SRC, STAB1, STC2, STT3A, SYNM, TCF4, TENT5A, TESC, TEX10, TF, TFF3, THBS3, THBS4, THY1, TNFAIP6, TNFRSF17, TNFSF4, TNIK, TNNC2, TNNI2, TNNT3, TP63,
TPBG, TPD52L1, TPSAB1, TPSB2, TSPAN13, TTC39A, TTN, TWIST1, TXNIP, UAP1, UCHL1, VTCN1, WIF1, WWP2, XYLT1, ZBTB20, ZFHX4, ZNF331, ZNF423, ZNF43, ZNF91, ZSCAN18
